GSE195503 3 V 0 PROGESTERONE HUMAN (part 1 of 2)
Homo sapiens, Enrichr library RummaGEO DrugPerturbations 2025

Study: GSE195503
Set type: genes differentially expressed after treatment with a drug or compound
Resource: https://rummageo.com/

Up-regulated or higher (1442):
AHNAK2, SLC35E1, IL6ST, DUSP10, TAF5, DGAT2, CPT1A, TOP1MT, ZNF488, ADAM12, CARS1, EIF1, FAM13B, TMEM132A, PRDM8, ADAM17, MDGA1, ELL, GPR146, BCL2L11, PXDN, DCDC2, SYNGAP1, DSTN, TSPAN4,
RXYLT1, ACOD1, FXYD5, LAMB1, EIF4G3, CCNYL1, TMSB4X, UBASH3B, PPP4R3A, ATAD2B, LATS1, GLMN, SPRY4, CNTRL, SRXN1, STIL, SEMA4B, CORO2B, PRDX5, OSBPL10, ABCC3, GALNT1, TMCO4, KDM7A, WLS,
PUM2, KCNK12, ZCCHC2, SIGIRR, LTBR, BUD23, TTC19, SOCS6, NUP155, SCAF8, SYNCRIP, SYNM, KIF2A, ALDH1L2, RCC2, GBE1, FUS, GOLT1A, MOK, SMAGP, CASS4, RHOV, SYNPO, ADAMTS15, LONRF2,
HERC2, PLCL2, MTAP, LRIG1, FUT4, CPEB2, STAMBPL1, ZNF578, RNF169, GSTO1, PPP2R2D, CCT5, JADE2, TRIM47, ARHGEF7, SCML2, PCDH10, PFKFB3, DCLK2, SIX2, FKBP15, SLC25A38, MAP2K6, CXCL1, KCNK2,
DPYSL4, IL1R1, ANTXR1, BOD1L1, TNRC6B, USP25, ETS2, SETX, PFKP, SLC16A7, CHGB, SH3RF2, EPAS1, CCDC90B, PSMB10, VPS54, C3AR1, SLC6A9, TGFB1, SECISBP2L, PDLIM5, SAV1, RPUSD4, HACD3, PIK3IP1,
RASA3, DDX56, BCL2L1, PIAS2, IFIH1, VGLL4, ARAP1, LAMC2, ATP23, DNAJB6, LAMC1, ELOVL5, BHLHE41, EDEM1, BRD1, EFNB2, TOP2A, ACTN4, AFAP1, MSL2, DHDDS, CTSA, GTF2H1, AVL9, GLO1,
DRD1, NEDD4, ETV1, FCHSD2, ESYT2, ARHGAP21, CEP20, MAD2L1, UAP1, SASH1, ZNF697, DCBLD2, SZRD1, LYRM1, MOGAT3, ACBD7, STING1, GDNF, TMEM44, LRFN4, PGAP1, HOXB7, CCND1, PEAR1, PTPRG,
SLC35F2, DDIT4, VEPH1, ATP13A2, ELL2, KIAA0319L, GJA3, TNNC1, GLYR1, CCT4, TGFBR1, ARK2N, CCRL2, NOM1, TAGLN, BTN3A1, ERRFI1, COL1A2, MN1, CUEDC1, WWC3, BTG2, TRIB2, GSN, PLXNA1,
PRAG1, FZD7, ARHGAP29, PTPN14, HHIP, ZFP36L1, SHC4, PRPF38B, PIM2, SLC2A12, CNNM2, FOSL1, SERINC3, GOLIM4, PTPRS, FAT4, RPRD1A, LMNB1, GCC2, APOL3, PRXL2C, TLR6, TCAF2, DLGAP3, ELMO2,
NT5E, IER2, ATP11C, ABTB2, DCAF1, TYMS, PLPPR3, STC1, SLTM, IPO5, TVP23B, KDM5B, VMA21, DKC1, PATL1, DCBLD1, USP24, CALM1, XAF1, SLC12A9, NUP205, FKTN, STIP1, CCND3, PARP14,
TNFAIP3, AK6, KCNH8, ZSWIM4, GNA13, NR3C1, RBMS2, DCUN1D3, CCNY, GPATCH8, INSYN2A, KMT2B, IDE, CHAC1, IRF1, VDR, PDGFA, PLXDC1, SCG2, CLMN, TEX10, ADRA1D, SRPK1, STOM, SEC14L1,
XDH, JUN, ANKRD11, UBE2V2, ZNF574, ASAP2, NCOR1, SORT1, RPIA, EPHB3, GADD45A, DIRAS3, CNOT12, ZC3HAV1, ADRM1, ARL6IP1, SVIL, PIK3R3, ZFP36L2, REEP4, AHCTF1, RCOR1, FBXL20, RGS4, TSPAN9,
BECN1, APPL1, MARS1, SLC16A3, ANKH, PCSK5, OASL, NES, IFFO2, IFIT3, CHD9, MAST4, IRAK2, MYLK3, ETHE1, RIGI, ST8SIA6, PRND, TIMCC, MYLK, CAPRIN1, SOAT1, EHD3, ZNF768, CASP1,
EVA1C, F2RL1, LMAN1, USP42, ANKIB1, NAB2, CEP250, PRELP, SNX18, PHF10, SNX9, NBAS, PGM1, ETS1, TP53, PRMT2IP, MAP3K5, IVNS1ABP, DMKN, DENND5B, TRIM62, ADGRE5, FAM216A, KCNIP1, OPTC,
PCBP2, LPAR1, SMG6, NMNAT2, ARHGEF4, PES1, DNAH11, SLC25A13, CACUL1, MAFG, RALB, KPNA1, NUCB2, ASNS, ADAMTS6, IL34, IGF1R, ATF4, JARID2, APP, ERO1A, LYAR, SFXN1, TLR4, HEXIM1,
NUP160, ATP13A1, KIF14, CCN2, SIPA1L3, KCMF1, GSAP, LOC102724023, TPM3, EGR1, ADAM8, CMBL, CAVIN3, PAPOLA, GBP1, PTGFRN, PDCD1LG2, UBE2J1, MXRA5, VXN, EPC2, ICAM1, HTR1B, VCP, COL18A1,
LRIG3, SFMBT1, PIKFYVE, FAM43A, NDEL1, PLAT, SUPV3L1, UNG, AVEN, LHFPL2, ATF7, KDM3A, SMIM13, MAMDC2, IFITM3, IWS1, RHOJ, CWC25, HERC5, ZNF462, HSPA4L, LYPD3, TAF4B, LMLN, RNF34,
MMP14, INHBB, IBTK, ENO1, MAP4K4, PLEKHS1, ZNF274, SGPL1, ETV4, NCAM1, RPN2, PLEKHA8, ANTXR2, GTF3C4, ECE1, CHD7, TLE4, LARP4, LIPG, CDC42BPG, PPP3CB, SH2D5, COPG2, USP39, RBM3,
DNAH5, AGTPBP1, IQCE, VSTM2B, TXN2, C11orf86, CCDC47, TLN2, SPRY1, ZNF492, TFPI, CBFB, PPIF, PTTG1IP, PLEKHG3, NAV1, SPARC, TRPA1, COQ10B, RETREG2, RMP64, MTF2, EPOP, SLC20A1, SPAST,
TGIF1, MGLL, AIDA, RBMS1, TRIM2, BTBD3, MCOLN2, LRRK1, CITED2, LTV1, COQ8A, OSBPL6, WARS1, FRAT2, FAM162A, ANP32B, PSMA1, ATL2, QTGAL, URI1, ST3GAL5, RAB6C, TBC1D8, OAS2, TMEM200A,
CNTNAP3, MCL1, KDM4A, SNAP25, SH3KBP1, CDYL, NPC1, EFR3A, VCAM1, TNFAIP2, RAB3D, HMGA2, SHANK1, SLC19A1, RRBP1, VIM, COL6A2, ERLIN1, EIF3D, HYOU1, ZNF367, FZD8, FLII, USP7, ZBTB40,
ATRN, DKK3, ARHGEF10, MYBBP1A, ZCCHC3, P4HA2, SLC22A4, P4HA1, ADAM10, DDX52, SH3TC2, EFR3B, MCFD2, IGFBP6, LPXN, SHLD2, RHPN2, VEGFA, RAP2C, ADAMTSL1, PTPN3, ADGRL2, TIAM1, DOCK4, CC2D2A,
COA7, RPS6, SART3, ITGA10, RC3H2, FGFR1, TRIM16, TUBB6, BLCAP, SLC7A5, NAV3, SFXN3, SMG9, LFNG, CNOT6, ZNF544, TPBG, IQSEC2, PPP1R18, BID, THSD4, GPR39, PITPNB, TET2, ZNF318,
POGK, DICER1, LDHA, AGO3, PIM3, GSK3A, SEC14L3, PVR, GLIPR1, EOGT, GRIN2A, CHD1, PCDH7, RPAP2, PTPRB, ALDH8A1, APOL6, COL27A1, TXNIP, RNF44, DNAJC27, ROCK2, TOR4A, NOG, NTN1,
ECM1, DMBT1, CXCL8, WEE1, SMOC2, SYPL1, ZNF45, MBTPS2, EPHA2, ABHD17C, CADM1, WFDC10B, GJB2, ILK, METTL16, ANGPTL4, SLC3A2, TWIST1, RALGAPB, DNMBP, MRGPRF, TCF12, AHCY, SLC38A1, TBC1D14,
OSGIN1, RFWD3, APOL1, STC2, RDH11, KCNQ5, TMEM67, MAP3K7CL, ITGA3, RPL4, KLHL15, LRIF1, NT5C2, TMA16, UHRF2, INA, ITPKB, PDE4D, FXR1, BATF3, BACE2, PDE7B, GABBR2, USH1C, CBX5,
PSME4, CDH15, FAM217B, C1QTNF6, DSCAM, PUM1, LATS2, CCDC200, TAOK3, ABHD16A, MPRIP, IKBKE, ATG12, PTPN4, DNMT1, FAM222A, CEP164, NEMP2, EGR2, NAA25, SLC25A20, CDON, AREL1, GOLPH3, TRIM31,
VPS33A, RNF213, SP8, ARHGEF28, CEACAM1, GFPT2, SET, CAP1, LRP11, APLN, TBC1D2, KCNA6, URB1, WFS1, THSD1, EIF2S1, ZNF292, TNFSF15, ZMYM2, ACE2, DEPP1, PTDSS1, CNKSR3, NCOA2, PHLDB3,
ADORA2B, APBB2, MEGF10, GOLT1B, PSPH, CCNA1, CXCL12, ATP6V1C1, ANKRD28, SSR3, HDAC9, BNIP3, IFIT2, HNRNPAB, RELB, DDX39A, ZNF493, WNT5B, KIRREL1, STAT3, SEC23IP, NMI, IL1RAP, RIN1, VKORC1L1,
SLC6A6, TGFBR2, CDC42EP3, TFDP2, ZNF654, TSHZ3, RNF170, RNF145, SCGB3A2, FNDC3A, FBXL7, COL6A1, NCEH1, ZNF460, SLC4A7, TPI1, RPTOR, NEK2, FUT8, KDSR, STX1A, SMARCD1, ZEB1, CUL4A, ITGA4,
KLF10, HLA-DRA, MMP12, SERTAD4, GDE1, SLC12A4, TMEM87A, SSR1, MAP3K14, PTX3, SRRM1, VPS4B, ST8SIA1, NMT1, SOX9, UACA, COL13A1, ATG7, S100A11, TJP2, NLRP8, HOOK2, RAN, PSEN1, LOX,
SAMD8, S1PR3, KRT18, TRIM38, MALL, PSMD1, EGLN3, SLC25A32, NFKB2, MIMS1, KCNAB1, ITPRIP, WDR26, FMN1, BCL3, TMEM131, ZNF93, CDC50A, DNAJC13, EIF2AK4, COLQ, ARHGDIB, TNFRSF21, RAP2B, NFKBIA,
PTGER4, ERCC6L, ENC1, MYBL1, STK40, DCP1A, CASK, CD109, FRS2, MSTN, ATE1, DHX38, NNMT, PLPP3, NPAS2, SORL1, ENOX1, FZD1, SLC43A2, UTP25, SLC35D1, ASH1L, KIF26B, RBFOX1, RNF2,
RPL29, ZBTB38, AFF3, ANK1, RNF138, CTSO, ACAP2, PLEKHN1, CNOT1, TOMM34, CACNA2D3, ALDH18A1, CACNG8, STK24, FAM3C, INPP1, KLF4, TNFRSF10B, HSPA4, INSYN2B, SPINK1, CEP97, MGP, DNAJC5, OLFML2B,
TMEM51, NTM, MYC, ANKZF1, OR2A1, DTNB, ITFG2, ARSJ, TNFRSF10A, MEF2A, ITGB4, SPRY2, SPCS3, COL4A2, SH3RF3, OPTN, CFAP57, FLNB, ATP8B1, IRS2, UBTD1, MBD1, SDAD1, PTP4A1, ID1,
BRCA2, PANK2, RBM33, RCN1, COXFA4L3, COL8A1, KCNB1, CDCP1, KNL1, TARS1, CEMIP, MFHAS1, RBMX, POLE3, IRX3, BCAR3, RPL7L1, PHF7, XYLT2, TCOF1, RTL10, NRP1, SLMAP, CYB5R2, LIMD1,
ARFGEF2, MKKS, PPP3CA, MYO5B, R3HCC1L, EGFR, PARP4, THBD, UTP20, KCNK17, PIP4K2A, DFFA, SEC63, KLF17, UPF3B, TRIM8, SYNJ2, SRGN, TMEM201, IL7R, TRAPPC12, AURKA, SCARB2, SESN3, SH2B3,
ALDH9A1, GRK5, GATA3, ZMYND8, TIMP1, PIK3R6, DRAXIN, AKT1S1, DDAH1, MPP4, NUP50, KIAA1549, SF3B6, MICAL3, RFX5, SARS1, PSEN2, MBNL1, TPM4, DNAH3, SBNO1, INHBA, NDC1, IFNAR1, JAG2,
TRIM6-TRIM34, CDK15, EDN1, ELAVL1, SOCS3, DHRS7, BRIP1, ZNF24, SLC7A11, PLK2, IFNAR2, SPINDOC, FOSL2, SMARCA2, SLC35A3, SEMA7A, CYFIP1, ZMAT1, ADGRG6, EPG5, PPP1R3C, PSAT1, ATIC, EDEM3, RAI1,
NT5DC3, PPP1R15B, WDR62, YES1, EFEMP1, ARHGAP23, FNIP1, SLC37A3, XPOT, DDR2, FNTA, PAPOLB, SRPRB, GPAT3, PLTP, ROBO4, AHSA1, SLC25A30, TNS3, LIFR, PCM1, TGM2, EHBP1L1, TNRC6A, NIP7,
CHST15, PTAR1, CEP170, FLRT2, MTDH, SLC39A10, CABIN1, PPP1R12A, PRNP, MLPH, PDZD2, SMAD3, MAPK6, ZNF608, MEX3C, ETV5, ATP2A2, EHD4, FRMD4B, H3-3B, DYRK2, ASB9, PGM2, FBXL14, RRP1B,
IGFBP3, DCP2, EML4, NRG1, UBALD1, CTSZ, ABHD13, TICAM1, TNFRSF1B, TIMP3, NAV2, ZNF703, ANKRD36C, HYCC2, RIC8B, CNNM1, TFCP2, SNTB2, ZNF732, STMN3, PITHD1, CIAPIN1, PPP1CC, PYGL, ADRB2,
CFLAR, SERPINB2, QTMAN, MPDU1, MYO1E, KIAA1671, DOCK7, POLR1A, ATP8B3, TMX2, XPO4, MT1X, CCDC71L, NAMPT, SLCO4A1, AK4, METTL1, IGFBP4, DESI2, DDRGK1, TMEM245, NBPF10, ACBD3, CCDC91, NFE2L3,
EVI2A, UBE2Q2, GFPT1, HSPH1, UBALD2, PLEKHB2, STAT5A, PUS7, IGF2BP3, GCLM, CCN4, STN1, CARNMT1, PPP1R9B, DAAM1, COL4A1, DCHS1, MYH15, TRAF1, APOL2, RSBN1L, TRAPPC10, NTSR1, CHST4, DNTTIP1,
SPATS2L, DDX41, PSMD9, TM4SF1, LYPLA1, CCDC190, INF2, SLC7A8, SLC9A7, BZW1, CLDN1, CPM, TOP2B, BIRC3, GPN2, SLC25A45, ESM1, BCHE, NTRK3, ATL1, INSL4, SEMA3C, GPATCH4, C3, DIS3L,
NEDD4L, CAVIN2, FAF2, SHROOM2, LRIG2, TRIM9, RNF149, ARRDC4, SEC61A1, TRIB1, CAPN15, HIVEP3, GBP4, IARS1, PAPPA, ITPRID2, GPATCH2L, PLAU, BRWD1, SLF2, AIMP2, RC3H1, CD59, CLDN16, EIF3A,
TWF2, VCPIP1, GPC4, PFKFB4, CAMK1D, LOC102724428, DDX42, YEATS2, GMPS, CHST3, ITGA2, ITGA6, OR2B2, AKAP12, SLC2A3, RFK, SERPINE1, OR2AG1, PHACTR4, KCNJ5, SGMS1, PRR5L, CUL1, POLR2A, SMIM3,
RSF1, ZNF160, CYTH2, MTSS1, DRAM1, ISG20, ESRRB, RALGDS, CHST2, LGALS3BP, MTMR6, MRTO4, ZMAT4, NOTCH1, CHEK1, MISP, PDPK1, UVRAG, PDE4B, PRRC1, MTX3, CCT7, DUSP5, GREM1, EPS15,
EFHD2, CLPTM1L, KLHL5, AEN, WDR37, GAPVD1, STAT1, NSUN2, C2orf69, IL31RA, HSPA8, PDGFB, PPP2R5C, NRAS, LY6E, NUS1, CDC42BPA, CAPN2, SYNE3, SLC2A1, HERC6, AGPAT5, ACSL3, LARS1, CD34,
PRKCE, SLC30A7, EMP1, UBE2C, DNAJB12, NPIPB13, SSR2, MAPRE1, INO80D, TACC2, TFPI2, CPPED1, NKX3-1, LLGL1, PPT1, CYP1B1, SELPLG, ITPR1, PIGW, PTPRH, CACHD1, S100A9, NCOA3, SNAI2, ZFP91,
CTSL, VDAC1, PLAUR, CDK17, FRYL, SDC4, WNT11, TSPAN2, LGALS3, BMPER, NIPAL1, NUP153, SPACA4, CAMK2G, PSME2, ERMAP, AREG, FGF1, SLC26A4, BICD1, KDM4B, SEMA3A, KIAA1549L, CACNG4, CD44,
TFAP2C, OGFOD1, ZNF507, TMEM178B, LRRC58, UBE2Z, RFFL, CCL2, PSMD7, WNK4, SOCS1, MSRB3, CILK1, SPRED2, ZNF217, ACAD11, ZNF605, TGFBI, YARS1, ZMAT3, COTL1, TSR1, CD55, RBM19, THBS1,
NQO1, ETV6, E2F3, OTUD4, FMNL2, AP1G1, PHLDA1, EMP3, LPAR3, STRBP, CD82, EBNA1BP2, ZNF850, SLC12A7, RPS14, SPNS2, SRD5A1, CENPL, IKZF2, GRAMD1B, EPHA4, RSPRY1, TCHP, NF1, MTHFD2,
RSL1D1, MYL9, HNRNPA3, SPRED1, BUB1, WFDC13, MYO10, IPO7, LTBP3, CNTNAP1, PCNX4, TNFRSF10D, SHISAL2B, COL17A1, NPRL3, TOP1, SERPINB8, YBX3, SHANK2, SLC35B3, MT1E, CENPF, WDR43, TMOD3, ADI1,
TMEM209, RLF, LIF, IL4R, KIFC3, RBBP9, THG1L, TMEM101, CD83, RABEP1, EIF4EBP2, DUSP6, MTHFD1L, BCL9L, RAB27B, RNASEH2A, API5, SLC39A8, MACF1, RORA, HAUS6, ADSS2, IRAK1, USP14, OSMR,
TIPE1, WTIP, DNER, PODXL, JPH2, CD200, PAG1, NEMP1, MARCHF4, SIX5, TNFSF4, ARL4C, TAF8, SMURF1, LYSMD2, INAFM2, DDIT4L, CD74, VNN1, NGFR, ARHGAP22, PIR, RGS20, RIN2, ACER3,
RGS5, CALN1, ZNF800, TMEM87B, DUS3L, MOSPD2, FOXC2, RPL38, PHACTR2, WWP2, RNF130, EPB41L4B, NSFL1C, RDH10, CCDC86, PLK3, IL13RA1, PHIP, N4BP2, CHSY1, DNAJB9, RAPGEF1, MGAT5, RLIM, PGK1,
PLAAT4, PDPR, ERAP1, TMEM158, PIK3R1, CLEC11A, CNIH3, WT1, STT3B, IL27RA, SULT1A3, CEBPG, SERPINE2, MYOF, SGK1, USP36, EIF2B1

Down-regulated or lower (1705):
AAMP, AARS2, AASS, ABAT, ABCD4, ABCG2, ABHD18, ABLIM3, ACACA, ACAD9, ACD, ACOT9, ACSF2, ACSL4, ACSS1, ACSS2, ACTBL2, ADA2, ADAM15, ADAM33, ADAMTS1, ADAMTS2, ADAMTS3, ADAMTS5, ADCY6,
ADD3, ADGRA2, ADGRD1, ADH5, ADIRF, AGBL5, AGGF1, AGK, AGO4, AGPS, AHCYL2, AJUBA, AK1, AKAP5, AKIRIN1, AKR1B1, AKT3, ALAD, ALCAM, ALDH1A2, ALDH3A2, ALDH6A1, ALG9, ALPP, AMMECR1,
AMN, AMPH, AMZ2, ANAPC13, ANAPC15, ANKRD13A, ANKRD13C, ANKRD30B, ANKRD33B, ANKRD44, ANO8, ANOS1, ANXA2, ANXA7, ANXA8L1, AOPEP, AP1G2, AP1M2, AP1S1, AP1S2, AP2M1, AP3M1, AP3S1, APBB1, APEH,
APH1A, APLP2, APOBEC3C, APOE, APOOL, AQP3, ARAP2, ARB2A, ARF5, ARFIP1, ARHGAP17, ARHGAP18, ARHGAP19, ARHGAP5, ARHGAP6, ARHGDIA, ARHGEF17, ARHGEF26, ARHGEF40, ARHGEF5, ARHGEF9, ARID1A, ARID5B, ARL10, ARL2,
ARL3, ARL4D, ARL5A, ARL6IP4, ARL6IP6, ARL8A, ARMCX3, ARPIN-AP3S2, ARPP19, ARRB2, ARSI, ASAH1, ASAP1, ASAP3, ASB1, ASCC1, ASPNAT, ATG13, ATG5, ATP10D, ATP2B4, ATP5F1A, ATP5F1C, ATP5MC1, ATP5MC3,
ATP5PO, ATP6V0E1, ATP6V0E2, ATP6V1G2, ATP6V1H, ATP7A, ATP7B, ATRAID, ATXN7L3, AXL, B9D1, BABAM1, BABAM2, BACE1, BAIAP2L1, BAX, BBOF1, BBS12, BBS2, BCAP29, BCAS4, BCAT2, BCKDK, BCL2L13, BCL2L2
